UBE2G1
Homo sapiens, CM4AI KOLF21J CRISPRi Gene Perturbation Atlas, Harmonizome

Up-regulated genes (197):
ABCC8, AMER3, ANGPTL6, ANKRD22, APOA2, APOBEC4, ARL5C, ARMCX5-GPRASP2, ARSF, ASB5, ASTL, ATP6AP2, BRWD3, C10orf67, C11orf16, CA6, CABP5, CALHM3, CCN3, CCNT1, CD27, CD3E, CD80, CDKN2A, CELF3,
CENPK, CEP131, CFAP54, CHRDL2, CHRM4, CIMIP7, CITED4, CLCA2, CLEC4D, COX8C, CPA2, CPHXL, CPLANE2, CRYGB, CSTA, CYP4F8, DDX53, DIO2, DIPK1C, DMRT3, DNASE1L2, DRD3, DSG3, DUSP2, DYNC1I2,
E4F1, FAAP20, FAM135B, FAM209A, FARSB, FKBP1C, FOXA2, FPR1, FXR1, GAL, GAST, GBP4, GCHFR, GDF6, GDF9, GIMAP2, GLG1, GPR161, GSC, GSTT4, GZMM, H2BC1, HORMAD1, HS3ST6, HTR3C,
IMPDH1, ING3, IRF5, IRF8, IZUMO4, JAM3, KCNH4, KCNRG, KIAA1755, KISS1, KLK12, KLRC2, KRT20, KRT222, LEP, LHX2, LOC124905976, LRRC32, LRRD1, LTC4S, LUM, MAGED4, MBD1, MEF2D, MGAT4C,
MIOX, MPPED1, MROH2A, MRPS23, MS4A7, MUC17, NCR3, NKX6-1, NMUR2, NOTUM, NPC1L1, NPM3, NR4A1, NSMCE2, NXNL1, OCM2, OR1R1, OR51B5, OR5A2, P2RX1, PAPPA, PBOV1, PCDHA7, PCDHB6, PCDHB7,
PCP2, PDYN, PGA5, PLAAT2, PLVAP, PNPLA1, PRB4, PRG4, PRKD1, PSMB4, PTPN22, RASGRP3, RAX, RFPL1, RGS13, RMDN3, ROPN1B, RSU1, S100G, SDSL, SELENOV, SELL, SHCBP1L, SIGLEC5, SIRPB1,
SIRPB2, SIX6, SLAMF1, SLC17A3, SLC2A5, SLC38A11, SLC40A1, SMIM11, SMIM32, SPACA5, SPEGNB, SPINK9, SPMAP1, SRARP, SSTR5, SSX5, STAT4, STC2, STMN4, STOML3, SUCLA2, SYBU, TAS2R43, TBC1D21, TBXA2R,
TCHHL1, TECTA, TFEC, TIGD4, TLR8, TM4SF20, TMEM132D, TMEM191C, TNFRSF13B, TREH, TRPC7, TRPM5, TSPAN8, UROC1, UTS2B, WFDC6, WFDC9, YPEL4, ZACN, ZC3H7B, ZNF382, ZNF556
